# PTPRN

Organism: Homo sapiens
Source: Harmonizome dataset CM4AI KOLF21J CRISPRi Gene Perturbation Atlas
Set type: gene perturbation
Association: gene-gene perturbation associations by differential expression of gene A following perturbation of gene B
Measurement: gene expression by RNA-seq

protein tyrosine phosphatase, receptor type, N. The protein encoded by this gene is a member of the protein tyrosine phosphatase (PTP) family. PTPs are known to be signaling molecules that regulate a variety of cellular processes including cell growth, differentiation, mitotic cycle, and oncogenic transformation. This PTP possesses an extracellular region, a single transmembrane region, and a single catalytic domain, and thus represents a receptor-type PTP. This PTP was found to be an autoantigen that is reactive with insulin-dependent diabetes mellitus (IDDM) patient sera, and thus may be a potential target of autoimmunity in diabetes mellitus. Alternate splicing results in multiple transcript variants.[provided by RefSeq, Dec 2010] (NCBI Entrez Gene Database, 5798)

Increased expression (281):
CD5 HORMAD2 NCF1 AFM C8orf48 NME5 GJB5 OSBPL7 DAPP1 PAX7 BMP8B GDNF ADH1A SOX14 FOXA2 CD96 CEMP1 CHADL PARP3 ZNF503 SCGN OR5B12 LIPH ADGRE3 SCN2B
SPAM1 OR52A5 GPR22 BIRC3 PTGFR PTGS1 TSHZ1 GALR2 ASGR2 SP6 ETV7 GYS2 AIPL1 CSNK2A3 ABCA4 SLC10A6 ERAP2 ATOH1 IL2RB ZNF556 TNS4 GLRA3 PARP10 KCNE4 PLK5
PCDHB7 SOWAHB NUDT18 RUVBL1 MUC20 B3GNT8 PCDHGA11 COXFA4L2 AJM1 SPACA9 MYL11 SMIM38 GIPC3 RAG1 ALX3 MYH1 ACER1 FIMP1 SLC2A7 IFIT1B MPIG6B CFAP276 ETDC SPEGNB LITAFD
FAM240A LRRC8C-DT CPNE8-AS1 SAXO4 CCDC194 LOC124903372 MDFIC2 GREP1 PEAK3 NHLH1 LY6K RPS27L CXCL14 UROC1 NR1I2 LOC107986837 CHRD CCDC13 C1orf87 PRB2 ZNF99 USH1G WEE2 SIX1 CXCL16
LRIT3 TRPA1 LTF PRG4 PCDHGC3 GPR85 FRK FAM131C IL1RN C6 MS4A13 TLR6 IL6 IFNA2 CERKL CYBB TOPAZ1 PTGDR ABCA10 CPA2 FITM1 HUS1B SNX31 C22orf42 C2CD4B
PCDHGA2 HHIPL2 DEFB134 HCLS1 CCDC179 RNF222 CYP26B1 PLA2G4E CPO PKDREJ TNN RGSL1 SUPT20HL1 KCNS1 BTNL8 C11orf97 SLA2 TMEM132E CRYBB3 GLYATL3 CCDC154 ZNF366 MBOAT4 CXCR5 KLHL41
RAD51AP2 PLET1 TTC16 GJC2 APOA5 GPD1 ICAM5 PSTPIP1 KIF19 HOXD11 ARHGAP40 MEIS1 ANKRD30A ISLR2 CYP4B1 ZNF831 ZNF835 NRSN1 SYP EOMES GBX2 G6PC2 LMAN1L QRFP KLHL10
SMIM17 CDH10 ANKRD53 CD80 CHIT1 KLK5 WFDC10A OR56B1 VAV1 PRH2 PRTN3 MOS TGM1 SDSL SOSTDC1 PPP1R3G NUTM2G FHIT C12orf75 GDA FLT3LG MEP1B KCNMB1 CHRNB4 TNMD
VEGFA RIOX1 SREK1IP1 ARHGAP26 AASDHPPT RLIM PSMD12 AKAP10 RAB8A CD24 SCN5A LOC105378220 FYTTD1 PDE1B FAM86B2 FBXO4 CAV3 ACTC1 TMEM213 TRAPPC2B USP38 ECT2 WDHD1 PSME1 RNF112
ADAM21 MEX3B MARVELD2 ZNF518B GMCL1 NHSL1 FAM216B ZBTB33 TIMM13 KTN1 BTBD8 KLHL24 STEAP1B HYI PALS2 CDK17 DDRGK1 CLINT1 ZNF439 FAM124A RSRC2 JMY ZNF723 BCAP31 ATP2C2
SCN4A TIMM50 OR52A1 FASTKD4 ACE ACP7 PLEKHN1 SLC2A2 COPG2 TRIM54 DNAH9 ZSWIM6 CLIP3 FAM91A1 PUS1 DDX3X GAB1 SEMA6D ANKS1A ZMAT3 CIRSR ECHS1 NDNF PLAAT1 IGSF21
ATP13A1 KARS1 UQCR10 PRR14 NKAIN1 MAML1

Decreased expression (113):
- GAB3 (GRB2 associated binding protein 3)
- C6orf118 (chromosome 6 open reading frame 118)
- RASAL1 (RAS protein activator like 1)
- ADIRF (adipogenesis regulatory factor)
- PPP1R42 (protein phosphatase 1 regulatory subunit 42)
- TRAPPC2 (trafficking protein particle complex subunit 2)
- USP51 (ubiquitin specific peptidase 51)
- ADGRL4 (adhesion G protein-coupled receptor L4)
- SLC4A11 (solute carrier family 4 member 11)
- SLC38A10 (solute carrier family 38 member 10)
- THAP4 (THAP domain containing 4)
- LYPD6 (LY6/PLAUR domain containing 6)
- OGDH (oxoglutarate dehydrogenase)
- TRIM5 (tripartite motif containing 5)
- TNFSF4 (TNF superfamily member 4)
- PLSCR2 (phospholipid scramblase 2)
- GPAT2 (glycerol-3-phosphate acyltransferase 2, mitochondrial)
- HAL (histidine ammonia-lyase)
- SCRG1 (stimulator of chondrogenesis 1)
- SEMG1 (semenogelin 1)
- ALOX15 (arachidonate 15-lipoxygenase)
- TMEM79 (transmembrane protein 79)
- RGL4 (ral guanine nucleotide dissociation stimulator like 4)
- ECHDC1 (ethylmalonyl-CoA decarboxylase 1)
- SLC2A9 (solute carrier family 2 member 9)
- BTLA (B and T lymphocyte associated)
- ZNF541 (zinc finger protein 541)
- BBS5 (Bardet-Biedl syndrome 5)
- PCDH20 (protocadherin 20)
- PCDHAC1 (protocadherin alpha subfamily C, 1)
- PLPP4 (phospholipid phosphatase 4)
- CPHXL2 (cytoplasmic polyadenylated homeobox like 2)
- ALX4 (ALX homeobox 4)
- NTF4 (neurotrophin 4)
- MLIP (muscular LMNA interacting protein)
- TMEM225B (transmembrane protein 225B)
- PABPC1L2A (poly(A) binding protein cytoplasmic 1 like 2A)
- FAM107A (family with sequence similarity 107 member A)
- TGS1 (trimethylguanosine synthase 1)
- COLEC11 (collectin subfamily member 11)
- ADGRL3 (adhesion G protein-coupled receptor L3)
- GPD1L (glycerol-3-phosphate dehydrogenase 1 like)
- SFT2D1 (SFT2 domain containing 1)
- P2RX5 (purinergic receptor P2X 5)
- TMLHE (trimethyllysine hydroxylase, epsilon)
- TMEM179 (transmembrane protein 179)
- S1PR1 (sphingosine-1-phosphate receptor 1)
- SAXO5 (stabilizer of axonemal microtubules 5)
- BTN3A3 (butyrophilin subfamily 3 member A3)
- FZD9 (frizzled class receptor 9)
- SEC14L4 (SEC14 like lipid binding 4)
- CHGB (chromogranin B)
- TNFAIP1 (TNF alpha induced protein 1)
- KLHL28 (kelch like family member 28)
- NOMO1 (NODAL modulator 1)
- DAP3 (death associated protein 3)
- BRMS1 (BRMS1 transcriptional repressor and anoikis regulator)
- NAA30 (N-alpha-acetyltransferase 30, NatC catalytic subunit)
- HGH1 (HGH1 cochaperone)
- NR2E3 (nuclear receptor subfamily 2 group E member 3)
- C5 (complement C5)
- ADM5 (adrenomedullin 5 (putative))
- ERCC6L (ERCC excision repair 6 like DNA helicase)
- MRPL18 (mitochondrial ribosomal protein L18)
- EPAS1 (endothelial PAS domain protein 1)
- WDR41 (WD repeat domain 41)
- CDCA5 (cell division cycle associated 5)
- PTCD1 (pentatricopeptide repeat domain 1)
- CCR5AS (CCR5 antisense RNA)
- GRIP1 (glutamate receptor interacting protein 1)
- KLF15 (KLF transcription factor 15)
- VWA1 (von Willebrand factor A domain containing 1)
- RAD51B (RAD51 paralog B)
- NKAP (NFKB activating protein)
- TUBB3 (tubulin beta 3 class III)
- CLK4 (CDC like kinase 4)
- FZD7 (frizzled class receptor 7)
- MCM3 (minichromosome maintenance complex component 3)
- FAM13C (family with sequence similarity 13 member C)
- KIF3C (kinesin family member 3C)
- AHCYL2 (adenosylhomocysteinase like 2)
- GABPB2 (GA binding protein transcription factor subunit beta 2)
- TMEM256 (transmembrane protein 256)
- ATP6V1E2 (ATPase H+ transporting V1 subunit E2)
- HAPLN1 (hyaluronan and proteoglycan link protein 1)
- EXOSC10 (exosome component 10)
- PFKFB1 (6-phosphofructo-2-kinase/fructose-2,6-biphosphatase 1)
- C11orf42 (chromosome 11 open reading frame 42)
- APLP2 (amyloid beta precursor like protein 2)
- HDAC11 (histone deacetylase 11)
- PCSK6 (proprotein convertase subtilisin/kexin type 6)
- GALT (galactose-1-phosphate uridylyltransferase)
- MAP2 (microtubule associated protein 2)
- PTP4A2 (protein tyrosine phosphatase 4A2)
- MTUS1 (microtubule associated scaffold protein 1)
- NPIPB11 (nuclear pore complex interacting protein family member B11)
- ZNF697 (zinc finger protein 697)
- ZNF630 (zinc finger protein 630)
- JAG1 (jagged canonical Notch ligand 1)
- THOC2 (THO complex subunit 2)
- ZCWPW2 (zinc finger CW-type and PWWP domain containing 2)
- DNMT3B (DNA methyltransferase 3 beta)
- UNC119 (unc-119 lipid binding chaperone)
- MLF1 (myeloid leukemia factor 1)
- MYL6B (myosin light chain 6B)
- ACO1 (aconitase 1)
- IRAG1 (inositol 1,4,5-triphosphate receptor associated 1)
- KCNAB1 (potassium voltage-gated channel subfamily A regulatory beta subunit 1)
- DDX41 (DEAD-box helicase 41)
- EXOSC4 (exosome component 4)
- FAM124B (family with sequence similarity 124 member B)
- CDC42SE2 (CDC42 small effector 2)
- TENT5C (terminal nucleotidyltransferase 5C)
